Organism: Homo sapiens
Source: Enrichr library LINCS L1000 Chem Pert
Set type: genes differentially expressed after treatment with a drug or compound
Resource: https://clue.io/

Up-regulated or higher (38):
- AKR1C3 (aldo-keto reductase family 1 member C3)
- AOC1 (amine oxidase copper containing 1)
- ATP2B1 (ATPase plasma membrane Ca2+ transporting 1)
- BIK (BCL2 interacting killer)
- BPHL (biphenyl hydrolase like)
- CD99 (CD99 molecule (Xg blood group))
- CXCL2 (C-X-C motif chemokine ligand 2)
- EFNB2 (ephrin B2)
- EPHA4 (EPH receptor A4)
- EPHX1 (epoxide hydrolase 1)
- F3 (coagulation factor III, tissue factor)
- FBLN5 (fibulin 5)
- FGFR3 (fibroblast growth factor receptor 3)
- FOLR1 (folate receptor alpha)
- GALC (galactosylceramidase)
- H1-2 (H1.2 linker histone, cluster member)
- H2BC12 (H2B clustered histone 12)
- H2BC12L (H2B clustered histone 12 like)
- H2BC4 (H2B clustered histone 4)
- JAG1 (jagged canonical Notch ligand 1)
- KLF10 (KLF transcription factor 10)
- LTBP1 (latent transforming growth factor beta binding protein 1)
- MMP10 (matrix metallopeptidase 10)
- MT1M (metallothionein 1M)
- NQO1 (NAD(P)H quinone dehydrogenase 1)
- NR4A3 (nuclear receptor subfamily 4 group A member 3)
- P4HA1 (prolyl 4-hydroxylase subunit alpha 1)
- PLAU (plasminogen activator, urokinase)
- PTP4A1 (protein tyrosine phosphatase 4A1)
- RPS4Y1 (ribosomal protein S4 Y-linked 1)
- SCGB1A1 (secretoglobin family 1A member 1)
- SIK1 (salt inducible kinase 1)
- SLC7A11 (solute carrier family 7 member 11)
- SPTSSA (serine palmitoyltransferase small subunit A)
- SST (somatostatin)
- TMEM47 (transmembrane protein 47)
- UCHL1 (ubiquitin C-terminal hydrolase L1)
- ZDHHC11 (zDHHC palmitoyltransferase 11)

Down-regulated or lower (32):
PIP, PLAAT4, FSD1, PYCR1, GLUL, RARRES1, KRT14, SMCO4, SHC1, BST2, CXCL13, CCDC86, COL9A3, IFI16, CDA, USP34, KRT17, PCOLCE, MAGEA3, POLE2, TPM1, DMTF1, LEF1, TM9SF4, IGF1,
SPR, FXYD5, MAFB, MAGEA6, CMAHP, NEAT1, PSMB8

Gene set: LJP008 A375 24H-PFI-1-1.11
